Gene set: BRD-A39093044_2-[(chloroacetyl)(3-methoxyphenyl)amino]-N-(2-phenylethyl)-2-thien-2-ylacetamide_A375_6.0_h_10.0_um
Species: Homo sapiens
Database: Harmonizome dataset LINCS L1000 CMAP Signatures of Differentially Expressed Genes for Small Molecules
Set type: small molecule perturbation
Association: gene-small molecule associations by differential expression of gene following small molecule perturbation
Measurement: gene expression by L1000 assay

Increased expression (100):
- COXFA4L2 (cytochrome c oxidase hypoxia associated subunit FA4L2)
- EGFL6 (EGF like domain multiple 6)
- BAG3 (BAG cochaperone 3)
- ZFP36 (ZFP36 zinc finger CCCH-type)
- RRAD (RRAD, Ras related glycolysis inhibitor and calcium channel regulator)
- CD55 (CD55 molecule (Cromer blood group))
- HERPUD1 (homocysteine inducible ER protein with ubiquitin like domain 1)
- MAFF (MAF bZIP transcription factor F)
- S100A2 (S100 calcium binding protein A2)
- RELB (RELB proto-oncogene, NF-kB subunit)
- HBEGF (heparin binding EGF like growth factor)
- FOLR1 (folate receptor alpha)
- JUNB (JunB proto-oncogene, AP-1 transcription factor subunit)
- PKP1 (plakophilin 1)
- CXCL1 (C-X-C motif chemokine ligand 1)
- TNFAIP3 (TNF alpha induced protein 3)
- HMOX1 (heme oxygenase 1)
- FOS (Fos proto-oncogene, AP-1 transcription factor subunit)
- MMP10 (matrix metallopeptidase 10)
- VEGFA (vascular endothelial growth factor A)
- MXI1 (MAX interactor 1, dimerization protein)
- KRT17 (keratin 17)
- KLF4 (KLF transcription factor 4)
- NR4A1 (nuclear receptor subfamily 4 group A member 1)
- NAMPT (nicotinamide phosphoribosyltransferase)
- CXCL8 (C-X-C motif chemokine ligand 8)
- FOSB (FosB proto-oncogene, AP-1 transcription factor subunit)
- MEG3 (maternally expressed 3)
- SFTPC (surfactant protein C)
- EGR3 (early growth response 3)
- STC2 (stanniocalcin 2)
- BNIP3 (BCL2 interacting protein 3)
- CRELD2 (CRELD disulfide isomerase 2)
- PLAUR (plasminogen activator, urokinase receptor)
- PPP1R15A (protein phosphatase 1 regulatory subunit 15A)
- PAPSS2 (3'-phosphoadenosine 5'-phosphosulfate synthase 2)
- EGR1 (early growth response 1)
- SIK1 (salt inducible kinase 1)
- DNAJB1 (DnaJ heat shock protein family (Hsp40) member B1)
- IER5 (immediate early response 5)
- SLPI (secretory leukocyte peptidase inhibitor)
- P4HA1 (prolyl 4-hydroxylase subunit alpha 1)
- CHI3L1 (chitinase 3 like 1)
- BNIP3L (BCL2 interacting protein 3 like)
- STX1A (syntaxin 1A)
- BCL3 (BCL3 transcription coactivator)
- KLHL24 (kelch like family member 24)
- RGS10 (regulator of G protein signaling 10)
- SLC7A11 (solute carrier family 7 member 11)
- BHLHE40 (basic helix-loop-helix family member e40)
- DDIT3 (DNA damage inducible transcript 3)
- SCD (stearoyl-CoA desaturase)
- NDRG1 (N-myc downstream regulated 1)
- PLTP (phospholipid transfer protein)
- XIST (X inactive specific transcript)
- CALR (calreticulin)
- CHI3L2 (chitinase 3 like 2)
- CDKN1A (cyclin dependent kinase inhibitor 1A)
- INSIG1 (insulin induced gene 1)
- COL6A2 (collagen type VI alpha 2 chain)
- CDKN1C (cyclin dependent kinase inhibitor 1C)
- CEBPD (CCAAT enhancer binding protein delta)
- JUN (Jun proto-oncogene, AP-1 transcription factor subunit)
- BTG1 (BTG anti-proliferation factor 1)
- FGG (fibrinogen gamma chain)
- ISG20 (interferon stimulated exonuclease gene 20)
- DNAJB2 (DnaJ heat shock protein family (Hsp40) member B2)
- RAPGEF5 (Rap guanine nucleotide exchange factor 5)
- KTN1 (kinectin 1)
- SERPINB2 (serpin family B member 2)
- NPC1 (NPC intracellular cholesterol transporter 1)
- DDIT4 (DNA damage inducible transcript 4)
- DUSP2 (dual specificity phosphatase 2)
- RGCC (regulator of cell cycle)
- TNNT1 (troponin T1, slow skeletal type)
- DSP (desmoplakin)
- HSPH1 (heat shock protein family H (Hsp110) member 1)
- RNF167 (ring finger protein 167)
- KCNK1 (potassium two pore domain channel subfamily K member 1)
- BTG3 (BTG anti-proliferation factor 3)
- ATF3 (activating transcription factor 3)
- JUND (JunD proto-oncogene, AP-1 transcription factor subunit)
- LAMP3 (lysosome associated membrane protein 3)
- KRT5 (keratin 5)
- CLEC2B (C-type lectin domain family 2 member B)
- ALDOC (aldolase, fructose-bisphosphate C)
- CXCL2 (C-X-C motif chemokine ligand 2)
- SLC2A3 (solute carrier family 2 member 3)
- ADM (adrenomedullin)
- HSPA6 (heat shock protein family A (Hsp70) member 6)
- STC1 (stanniocalcin 1)
- NUPR1 (nuclear protein 1, transcriptional regulator)
- IFI27 (interferon alpha inducible protein 27)
- KRT6A (keratin 6A)
- NFKBIA (NFKB inhibitor alpha)
- SFTPB (surfactant protein B)
- HCAR3 (hydroxycarboxylic acid receptor 3)
- COL6A1 (collagen type VI alpha 1 chain)
- 1060P11.3
- HSPA1A (heat shock protein family A (Hsp70) member 1A)

Decreased expression (80):
ABCC3, ALDH1A3, ASPH, ATF1, AURKA, AURKB, BMI1, CAPZA2, CCNA2, CD58, CD59, CDC20, CDCA8, CDK1, COX11, CRYBG1, CTSC, CYTL1, DCK, DUSP6, EED, EFR3A, ERBB3, EXOSC4, FABP4,
FANCF, FARP1, FASTKD3, FEN1, G3BP2, H4C3, HES1, HOXA10, HOXA5, HOXB7, IMP3, IQGAP2, JADE2, KIF20A, KIF2C, KPNA2, KRT18, MAK16, MET, MGP, MYH10, NACC2, NPY, NQO1, OSBPL8,
PCTP, PHB1, PIMREG, PLK1, PON2, PROM1, PRSS23, PSMB3, PTTG1, RPS6KA1, RRP1B, RRS1, SEC23A, SEPHS1, SLC25A46, SNRPG, SORBS1, SPARC, SRSF1, SUV39H1, TIPARP, TLR4, TM9SF2, TMX1, TMX4,
TRAM1, TRIM14, UMPS, VCAN, ZNHIT3
